Set: Nafamostat (mesylate)_NCI-H1573
Species: Homo sapiens
Database: Harmonizome dataset Tahoe Therapeutics Tahoe 100M Perturbation Atlas
Description: Nafamostat (mesylate) perturbation in NCI-H1573 cell line (Tahoe Therapeutics)
Set type: drug perturbation
Association: gene-drug perturbation associations by differential expression of gene following drug perturbation
Measurement: gene expression by RNA-seq

Increased expression (100):
TMSB10, RPS3, EGFR, ASPH, PTMA, MT2A, ENO1, PDE4D, RPL4, HSP90B1, CEACAM5, FTL, CEACAM6, RPL37A, HSP90AB1, RPS8, RPS12, PRRC2C, RPL35A, EIF1, RPS27A, HSP90AA1, RPS6, CAV1, MKI67,
LRP1B, RPL5, RPL12, B2M, TXNRD1, SEC61G, SRRM2, RPLP1, ANKRD12, ARL6IP1, AKAP9, NPM1, DSPP, RPL31, RPL26, GRAMD1B, RBM25, IGFBP3, ATF4, SLC38A1, RPL17-C18orf32, MYL12A, GPRC5A, PKM, RACK1,
RBM39, HNRNPDL, EFNA5, AKAP12, RPS17, HDLBP, RPS2, EGR1, RPL37, TES, GOLGA4, RPS27, LAMA4, RPL30, S100P, LAMB3, ZBTB20, CALM1, MKNK2, ATP1B1, THSD4, NAP1L1, CXCL8, RPL34, IGFBP5,
GCLC, RPL36, RPS19, ZMYND8, RPS14, TPT1, TAF1D, RPL23, UBC, S100A11, TBC1D22A, EZR, PTPRM, UQCRB, RPL13A, SERF2, EIF2S2, TNRC6B, RPL11, RPS4X, SHANK2, HNRNPH1, SQSTM1, GNAS, CST3

Decreased expression (100):
- GAPDH (glyceraldehyde-3-phosphate dehydrogenase)
- NDRG1 (N-myc downstream regulated 1)
- PHLDA1 (pleckstrin homology like domain family A member 1)
- ERO1A (endoplasmic reticulum oxidoreductase 1 alpha)
- ARRDC3 (arrestin domain containing 3)
- GSK3B (glycogen synthase kinase 3 beta)
- WASF2 (WASP family member 2)
- PDIA3 (protein disulfide isomerase family A member 3)
- KMT2E (lysine methyltransferase 2E (inactive))
- SEMA3C (semaphorin 3C)
- AGO2 (argonaute RISC catalytic component 2)
- CNOT1 (CCR4-NOT transcription complex subunit 1)
- SPAG9 (sperm associated antigen 9)
- TMEM165 (transmembrane protein 165)
- VOPP1 (VOPP1 WW domain binding protein)
- ARID2 (AT-rich interaction domain 2)
- ATP13A3 (ATPase 13A3)
- UVRAG (UV radiation resistance associated)
- LAMC2 (laminin subunit gamma 2)
- ADAM17 (ADAM metallopeptidase domain 17)
- RICTOR (RPTOR independent companion of MTOR complex 2)
- TSC22D2 (TSC22 domain family member 2)
- PDE8A (phosphodiesterase 8A)
- CDCP1 (CUB domain containing protein 1)
- SEMA4B (semaphorin 4B)
- HIVEP2 (HIVEP zinc finger 2)
- MXD1 (MAX dimerization protein 1)
- KCMF1 (potassium channel modulatory factor 1)
- NABP1 (nucleic acid binding protein 1)
- CAPZA2 (capping actin protein of muscle Z-line subunit alpha 2)
- ANKRD37 (ankyrin repeat domain 37)
- MARK3 (microtubule affinity regulating kinase 3)
- SOD2 (superoxide dismutase 2)
- DTNA (dystrobrevin alpha)
- PTPRJ (protein tyrosine phosphatase receptor type J)
- HILPDA (hypoxia inducible lipid droplet associated)
- P4HA1 (prolyl 4-hydroxylase subunit alpha 1)
- GLS2 (glutaminase 2)
- BTG1 (BTG anti-proliferation factor 1)
- RAP1B (RAP1B, member of RAS oncogene family)
- P4HB (prolyl 4-hydroxylase subunit beta)
- ADNP (activity dependent neuroprotector homeobox)
- KDM6A (lysine demethylase 6A)
- ELL2 (elongation factor for RNA polymerase II 2)
- USP3 (ubiquitin specific peptidase 3)
- MYO1B (myosin IB)
- ANKRD17 (ankyrin repeat domain 17)
- NDUFV2 (NADH:ubiquinone oxidoreductase core subunit V2)
- TPD52 (tumor protein D52)
- MCL1 (MCL1 apoptosis regulator, BCL2 family member)
- RASA2 (RAS p21 protein activator 2)
- PPP6R3 (protein phosphatase 6 regulatory subunit 3)
- SPCS2 (signal peptidase complex subunit 2)
- HMGCS1 (3-hydroxy-3-methylglutaryl-CoA synthase 1)
- ZFAND6 (zinc finger AN1-type containing 6)
- WDFY3 (WD repeat and FYVE domain containing 3)
- WDR45B (WD repeat domain 45B)
- MAP4K3 (mitogen-activated protein kinase kinase kinase kinase 3)
- PPP1R15B (protein phosphatase 1 regulatory subunit 15B)
- FHIP1A (FHF complex subunit HOOK interacting protein 1A)
- SLMAP (sarcolemma associated protein)
- CPEB2 (cytoplasmic polyadenylation element binding protein 2)
- FAM13A (family with sequence similarity 13 member A)
- CCNL1 (cyclin L1)
- LRRC8C (leucine rich repeat containing 8 VRAC subunit C)
- TAOK1 (TAO kinase 1)
- CYLD (CYLD lysine 63 deubiquitinase)
- MON2 (MON2 regulator of endosome-to-Golgi trafficking)
- MBOAT2 (membrane bound glycerophospholipid O-acyltransferase 2)
- ABLIM1 (actin binding LIM protein 1)
- RAB1A (RAB1A, member RAS oncogene family)
- ADAM9 (ADAM metallopeptidase domain 9)
- PUM2 (pumilio RNA binding family member 2)
- CSNK1E (casein kinase 1 epsilon)
- ITGA2 (integrin subunit alpha 2)
- ARL5B (ARF like GTPase 5B)
- NDFIP1 (Nedd4 family interacting protein 1)
- GPC6 (glypican 6)
- WAC (WW domain containing adaptor with coiled-coil)
- SEC31A (SEC31 homolog A, COPII component)
- HOOK2 (hook microtubule tethering protein 2)
- GK (glycerol kinase)
- BRWD3 (bromodomain and WD repeat domain containing 3)
- RAPGEF2 (Rap guanine nucleotide exchange factor 2)
- MIMS1 (mitochondrial inner membrane structural 1)
- EIF4G2 (eukaryotic translation initiation factor 4 gamma 2)
- GORASP2 (golgi reassembly stacking protein 2)
- KANSL1 (KAT8 regulatory NSL complex subunit 1)
- AFF4 (ALF transcription elongation factor 4)
- KDM7A (lysine demethylase 7A)
- PNPLA8 (patatin like domain 8, phospholipase A2)
- ELOVL7 (ELOVL fatty acid elongase 7)
- NCKAP1 (NCK associated protein 1)
- CDKN2A (cyclin dependent kinase inhibitor 2A)
- CCNK (cyclin K)
- PTEN (phosphatase and tensin homolog)
- PRKAR1A (protein kinase cAMP-dependent type I regulatory subunit alpha)
- ANXA5 (annexin A5)
- SETD5 (SET domain containing 5)
- NR1D1 (nuclear receptor subfamily 1 group D member 1)
